# CRCGN014_HEPG2_3H:G23

Organism: Homo sapiens
Source: Harmonizome dataset Carcinogenome Chemical Perturbation Carcinogenicity Signatures
Set type: small molecule perturbation
Association: gene-small molecule perturbation associations by differential expression of gene following small molecule perturbation
Measurement: gene expression by L1000 assay

hexachlorophene 40.0 um perturbation at 3 h in HEPG2 (Carcinogenome)

Increased expression (53):
- HSPA1A (heat shock protein family A (Hsp70) member 1A)
- EGR1 (early growth response 1)
- JUN (Jun proto-oncogene, AP-1 transcription factor subunit)
- BAG3 (BAG cochaperone 3)
- DNAJB1 (DnaJ heat shock protein family (Hsp40) member B1)
- HSPB1 (heat shock protein family B (small) member 1)
- HSPA1B (heat shock protein family A (Hsp70) member 1B)
- DNAJB2 (DnaJ heat shock protein family (Hsp40) member B2)
- SLC35A1 (solute carrier family 35 member A1)
- PLP2 (proteolipid protein 2)
- UBQLN2 (ubiquilin 2)
- CARMIL1 (capping protein regulator and myosin 1 linker 1)
- FOSB (FosB proto-oncogene, AP-1 transcription factor subunit)
- H2BC12 (H2B clustered histone 12)
- MEST (mesoderm specific transcript)
- ATF3 (activating transcription factor 3)
- INTS3 (integrator complex subunit 3)
- STAP2 (signal transducing adaptor family member 2)
- PPARG (peroxisome proliferator activated receptor gamma)
- SFTPB (surfactant protein B)
- ABCC5 (ATP binding cassette subfamily C member 5)
- CGRRF1 (cell growth regulator with ring finger domain 1)
- GADD45B (growth arrest and DNA damage inducible beta)
- SATB1 (SATB homeobox 1)
- ZFP36 (ZFP36 zinc finger CCCH-type)
- CEBPD (CCAAT enhancer binding protein delta)
- HSPA6 (heat shock protein family A (Hsp70) member 6)
- INPP1 (inositol polyphosphate-1-phosphatase)
- TRIB1 (tribbles pseudokinase 1)
- MNAT1 (MNAT1 component of CDK activating kinase)
- IER5 (immediate early response 5)
- CNPY3 (canopy FGF signaling regulator 3)
- RHOB (ras homolog family member B)
- KCNK1 (potassium two pore domain channel subfamily K member 1)
- CDC34 (cell division cycle 34, ubiquitin conjugating enzyme)
- CRTAP (cartilage associated protein)
- FOXO4 (forkhead box O4)
- ATG101 (autophagy related 101)
- PPP1R15A (protein phosphatase 1 regulatory subunit 15A)
- BZW2 (basic leucine zipper and W2 domains 2)
- NFIL3 (nuclear factor, interleukin 3 regulated)
- TIPARP (TCDD inducible poly(ADP-ribose) polymerase)
- LOC122526780 (uncharacterized LOC122526780)
- ANKRD10 (ankyrin repeat domain 10)
- FOS (Fos proto-oncogene, AP-1 transcription factor subunit)
- TSC22D1 (TSC22 domain family member 1)
- ZBTB18 (zinc finger and BTB domain containing 18)
- HINFP (histone H4 transcription factor)
- MBOAT7 (membrane bound acylglycerophosphatidylinositol O-acyltransferase MBOAT7)
- WWC2 (WW and C2 domain containing 2)
- KLF6 (KLF transcription factor 6)
- DDX42 (DEAD-box helicase 42)
- GATA2 (GATA binding protein 2)

Decreased expression (43):
- LDHD (lactate dehydrogenase D)
- IARS2 (isoleucyl-tRNA synthetase 2, mitochondrial)
- ZNF586 (zinc finger protein 586)
- OXA1L (OXA1L mitochondrial inner membrane insertase)
- GNAS (GNAS complex locus)
- CDC20 (cell division cycle 20)
- SLC35F2 (solute carrier family 35 member F2)
- ARID5B (AT-rich interaction domain 5B)
- PCNA (proliferating cell nuclear antigen)
- GET1 (guided entry of tail-anchored proteins factor 1)
- ST6GALNAC2 (ST6 N-acetylgalactosaminide alpha-2,6-sialyltransferase 2)
- DNM1L (dynamin 1L)
- ETFB (electron transfer flavoprotein subunit beta)
- DAG1 (dystroglycan 1)
- PEG10 (paternally expressed 10)
- PROS1 (protein S)
- YTHDF1 (YTH N6-methyladenosine RNA binding protein F1)
- CAB39 (calcium binding protein 39)
- MAT2A (methionine adenosyltransferase 2A)
- CASP3 (caspase 3)
- DNAJC15 (DnaJ heat shock protein family (Hsp40) member C15)
- ABCB6 (ATP binding cassette subfamily B member 6 (LAN blood group))
- ACADS (acyl-CoA dehydrogenase short chain)
- TLCD3A (TLC domain containing 3A)
- B4GAT1 (beta-1,4-glucuronyltransferase 1)
- NUP85 (nucleoporin 85)
- GRWD1 (glutamate rich WD repeat containing 1)
- ERLIN2 (ER lipid raft associated 2)
- TRMT11 (tRNA methyltransferase 11)
- LOC124907782 (dual specificity protein phosphatase 22)
- DEPDC5 (DEP domain containing 5, GATOR1 subcomplex subunit)
- ASH2L (ASH2 like, histone lysine methyltransferase complex subunit)
- MNMIP1 (manchette microtubule inner protein 1)
- ACAD10 (acyl-CoA dehydrogenase family member 10)
- DDHD2 (DDHD domain containing 2)
- HRH2 (histamine receptor H2)
- IKZF3 (IKAROS family zinc finger 3)
- IGF2R (insulin like growth factor 2 receptor)
- TXLNA (taxilin alpha)
- UAP1L1 (UDP-N-acetylglucosamine pyrophosphorylase 1 like 1)
- NAT10 (N-acetyltransferase 10)
- DCK (deoxycytidine kinase)
- TMEM121 (transmembrane protein 121)
